# MGS328 Murine prim myotube MyoD deficient d4 diff v d0 diff GSE10430

Organism: Mus musculus
Source: Enrichr library SysMyo Muscle Gene Sets
Set type: genes differentially expressed in disease samples or models against controls
Resource: http://sys-myo.rhcloud.com/

Down-regulated or lower (300):
Abcb1b, Abce1, Acot7, Acsl5, Actr2, Adgrg3, Adpgk, Adsl, Ak2, Alcam, Aldh18a1, Alyref, Anln, Antxr2, Aprt, Areg, Por, Arl4c, Arpc1b, Arpc5, Dok1, Aspm, AU020206, Aurka, Aurkb,
B4galt1, Banf1, Bcat1, Birc5, Bub1, Bub3, Bzw2, C1qbp, Cacybp, Capg, Ccna2, Ccnb1, Ccnb2, Ccnd1, Ccnf, Cct2, Cdc20, Cdc25c, Cdc6, Cdca4, Cdca7, Cdca8, Cdk1, Cdk4, Cdkn3,
Cdt1, Cenpa, Cenpv, Chaf1b, Chek1, Chst2, Cip2a, Ckap2, Cks1b, Clic1, Col18a1, Coro1c, Cstf2, Ctbp2, Cyrib, Dck, Dctpp1, Ddx21, Ddx27, Dhx15, Diaph3, Dlgap5, Dlx2, Dnajc2, Dnmt1,
Dnph1, Dpy30, Dtymk, Dusp9, E2f8, Ebna1bp2, Ect2, Eif4ebp1, Epha2, Ercc1, Esd, Ezh2, Ezr, Fam162a, Fen1, Fignl1, Fkbp4, Fosl1, Foxc2, Foxm1, Ftsj3, Fxyd5, G3bp1, Gar1, Gart,
Gclm, Gja1, Gjb3, Gmnn, Gnb4, Gnl3, Gpd2, Grem2, Grk6, Grwd1, Gsto1, Gtse1, H1f10, H2ax, Haspin, Hat1, Haus3, Haus6, Hells, Hmbs, Hmga2, Hnrnpd, Hnrnpl, Hnrnpm, Hpf1,
Id1, Id2, Ipo5, Iqgap1, Iqgap3, Kcnn4, Kif11, Kif20a, Kif22, Kif23, Kif2c, Kif4, Klf10, Kras, Lamb1, Las1l, Lbr, Lig1, Lmnb1, Lsm2, Lsm3, Lsm4, Macroh2a1, Mad2l1, Map2k3,
Mcm2, Mcm3, Mcm4, Mcm5, Mdm2, Mis18bp1, Mki67, Mmp13, Mre11a, Msn, Mt1, Naa10, Naa38, Nap1l1, Nasp, Ncaph, Nedd1, Nek2, Nfatc1, Ngf, Nhp2, Nme1, Nme4, Myc, Nop16,
Nop58, Nopchap1, Nptx1, Nras, Nsun2, Nucleolin, Nup85, Nusap1, Nxt1, Orc6, Otud4, Pa2g4, Pck2, Pdgfa, Phb2, Phc2, Pimreg, Pkp2, Pla2g4a, Plagl1, Plaur, Plk1, Plk4, Plscr1, Pmf1,
Pola1, Ppa1, Ppan, Pprc1, Prc1, Prdx6, Prim1, Prim2, Prkg2, Prps1, Psat1, Psip1, Psph, Ptgs1, Ptgs2, Ptpn22, Racgap1, Rangap1, Rasa1, Rbl1, Rbm14, Rcc1, Rcc2, Rcl1, Rfc3,
Rfc4, Rfc5, Rpa1, Rpl13a, Rps3, Rps6ka4, Rrm1, Rrm2, Rrp1b, Rrs1, Rsl1d1, Ruvbl2, Sdc3, Selenoh, Serpinb2, Sfpq, Sfxn1, Shmt1, Slbp, Slc20a1, Smad7, Smarcc1, Smc2, Smc4, Snrnp40,
Snrpa1, Snrpd3, Snrpe, Spdl1, Srm, Srsf1, Srsf2, Srsf9, Srxn1, Ssrp1, Tacc3, Taf9, Tagln2, Tcf19, Tes, Thap12, Thyn1, Timcc, Timp1, Tinagl1, Tipin, Tk1, Tkt, Tll1, Top2a,
Topbp1, Trim37, Trim59, Trip13, Trp53, Tsc22d1, Ttk, Tubg1, Txnrd1, Tyms, Ube2t, Ubqln2, Uchl5, Uck2, Ugdh, Uhrf1, Usp1, Vars1, Vegfa, Vrk1, Wdr43, Wee1, Xpo1, Rad51, Zpr1

Study: GSE10430
